Gene set: Genes Down-Regulated In HD Grade 2 Markers In Human Caudate Nucleus (HG-U133B) GSE3790
Species: Mus musculus
Database: Enrichr library HDSigDB Mouse 2021
Study: GSE3790
Set type: gene signatures collected for Huntington's disease research
Resource: https://www.hdinhd.org/

Genes (498):
Plxna4, Sgip1, Adrb1, Epha7, Rims1, Cdh8, Lmo3, Slc25a23, Atcay, Ndfip2, Epb41, Pcdha11, Mpp7, Gpr155, Syt7, Sfxn1, Ociad2, St7, Arf3, Map4, Sv2b, Ywhag, Gabrd, Abracl, Faxc,
Henmt1, Rab27b, Phf20l1, Ephx4, Tlnrd1, Gpr27, Vat1l, Egr1, Scoc, Slc16a14, Smim10l2a, Gprasp2, Ppp2ca, Bag4, Pcdh20, Fbll1, Carnmt1, Dlgap1, Septin3, Pcdha6, Rgs7bp, Cyp4x1, Akap5, Scn8a, Lonrf2,
Atl1, Klhl29, Cplx1, Diras1, Ttc7b, Tespa1, Cpne5, Pcdha1, Frmpd4, Cnst, Gpr158, Pcdha3, Cntnap3, Cacnb4, Exosc6, Pcdhac1, Slc2a13, Rap1gds1, Cpt1c, Sez6, Sema6b, Prkcg, Zdhhc23, Grin2a, Ube2ql1,
Rundc1, Jph1, Apba1, Agap2, Arl6, Ppp4r4, Lysmd2, Nxph1, Asphd2, Slc32a1, Gabra4, Ctxn1, Arhgap20, Adcy5, Eif5a2, Pcdha2, Sh3rf2, Pianp, Pdp1, Tiam2, Pdpk1, Tanc2, Scn4b, Ankrd34a, Steap2,
Pcdha9, Ndfip1, Snhg8, Synpo, Slc25a27, Kifc2, Gng7, Scrt1, Pacsin1, Mpc2, Aak1, Cyb5b, Ppp1r1a, G2e3, Gpr137c, Kctd4, Lrp11, Bend6, Arhgap32, Rabl6, Sgtb, Pwwp2b, Nbea, Pcdha5, Trim9,
Dclk1, Gucy1a1, Unc80, Kcnip4, Cnfn, Micu3, Cplx2, Pak1, Ddx54, Dlx6, Dok6, Dach2, Bcat1, Dcc, Trerf1, Kcnq5, Yjefn3, Plppr5, Myo5a, Aff3, Fbxo16, Tomm5, Shank2, Dach1, Dlg2,
Gfod1, Foxp2, Kctd1, Tmem200b, Fam171b, Dgki, Kif5a, Akap12, Ppp2r2c, Sez6l2, Sh3bp1, Stx1b, Vstm2l, Tenm2, Nceh1, Neto1, Slc35f3, Kcnc1, Scn2a, Eid2, Pmepa1, Ralgapa2, Sub1, Abhd12b, Mapk9,
Gabrb2, Fgf14, Fras1, B3gnt2, Eif4e3, Rbm20, Kiss1r, Lmtk2, B3galnt1, Rgs8, Krt222, Camk1d, Cmpk2, Ndufaf4, Strip2, Sgpp2, Slitrk6, Btbd10, Gabrb3, Map7d2, Mta3, Nap1l5, Magee1, Dgke, Golt1a,
Rbfox3, Adcy1, Rab6b, Rpl27a, Ssbp2, Lrrtm1, Pitpnm3, Negr1, Ephb1, Carmil2, Nrxn3, Snca, Il17ra, Hace1, Fam162a, Syn2, Onecut2, Ssbp4, Rps6ka6, Smap2, Marchf4, Ppp1r1b, Lratd1, Rnf150, Atp2b2,
Acsl6, Rundc3b, Robo2, Vstm2a, Rasd2, Sytl5, Mettl9, Tmtc1, Meg3, Elavl1, Inpp4a, Tdrd9, Psmg4, Dnajc5, Lnp1, Dlc1, Bcl11b, Tmem63c, C1qtnf4, Prmt8, Csrnp3, Macrod2, Arpc5l, Ric8b, Fat3,
Ngef, Arglu1, Ypel1, Synpr, Igfbpl1, Lpgat1, Pcdha10, Pcdhac2, Bspry, Bmpr2, Plekha6, Scai, Ndufa10, Actb, Acap3, Unc13a, Chmp3, Ociad1, Dnm1l, Hs6st3, Bcl11a, Epb41l4b, Far2, Erich3, Rab40c,
Gria2, Tmem25, Pcdha7, Syndig1l, Slitrk4, Ablim2, Camk2n1, Gpr85, St7l, Lhfpl4, Kcnma1, Sphkap, Atad1, Adam23, Sorbs2, Cfap36, Camk4, Gabra1, Rab39b, Ccdc88c, Smoc2, Shank3, Jph3, Necab1, Svip,
Lnx1, Ppp1r9a, Slc5a7, Caln1, Wscd2, Scn2b, Tbrg1, Nbdy, Thoc3, Hs3st5, Syt3, Jcad, Taf4b, Prkaa2, Cdc50a, Vps13a, Ube2t, Fkbp11, Sgsm1, Reps2, Fam168b, Sertad4, Ncs1, Snrpn, Ptpn5,
Mxra7, Glrb, Rab9b, Ola1, Cox7b, Strn, Efr3b, Unc5a, Ppp1r9b, Armcx4, Tpm3, Rasgrf2, Tmod2, Brwd1, Oprk1, Osbpl8, Rnf157, Wipf3, Mib2, Foxp1, Chrm1, Trappc6b, Arpp21, Lrrc73, Kcna2,
Akirin2, Celf5, Hook1, Pgm2l1, Pcdh7, Neto2, Svop, Lrrc4c, Susd4, Coa6, Celf2, Galnt17, Rbfox1, Stxbp5l, Sorcs1, Pcdha4b, Mapk1, Atpaf1, Dtnbp1, Gdap1, B4galt6, Glcci1, Prkag2, Jakmip1, Ndrg3,
Dnaja2, Maneal, Hs3st4, Parm1, Pdxp, Tusc3, Jazf1, Pde7b, Ccny, Habp4, Klhl13, B3glct, Lrrn1, Pdzd4, Clip3, Stmn3, Lrrc4b, Rerg, Spock3, Dab2ip, Jpt1, Trnp1, Cpne4, Plcxd2, Nrsn1,
Dgkh, Ccdc34, Zmat2, Stxbp6, Pgap4, Bola3, Jph4, Dlgap3, Rhbdd2, Etnk1, Pcdha8, Zcchc12, Lmbr1, Snap47, Itfg1, Flt4, Cracdl, Cxcl14, Epha4, Glt1d1, Fbxl16, Ubr3, Pkia, Kcnip2, Ccm2,
Slc25a40, Dpp6, Prkcb, Kcna1, Dgat2, Csmd1, Cacna1e, Syt4, Prrt1, Mal2, Pnck, Shisa9, Gsk3b, Gskip, Celf4, Sowaha, Anks1b, Slc35d3, Ppargc1b, Prag1, Huwe1, Slc35f1, Tmem121b, Mir100hg, Lrrc10b,
Elmod1, Cnksr2, Arhgef7, Napb, Hs6st2, Nexmif, Tmem130, Trappc11, Gria3, St8sia3, Nos1, Xkr4, Pnkd, Dnajc12, Relch, Bex1, Cyria, Ankrd33b, Slmap, Tln1, Higd1a, Samd5, Homer1, Rnf112, Sh2d5,
Arhgap26, Agap3, Nedd4l, Tmem196, Lgalsl2, Pcp4l1, Nt5c3b, Lrrc7, Mzt1, Syt13, Map2, Ksr2, Cacna1b, Cep41, Bbs7, Dio2, Slc24a2, Syne1, Pcdh10, Lhfpl3, Mkks, Stard4, Tef
